# CPC006 DV90 6H-vorinostat-10.0

Organism: Homo sapiens
Source: Enrichr library LINCS L1000 Chem Pert
Set type: genes differentially expressed after treatment with a drug or compound
Resource: https://clue.io/

Up-regulated or higher (115):
- STUM (stum, mechanosensory transduction mediator homolog)
- THRA (thyroid hormone receptor alpha)
- MAMLD1 (mastermind like domain containing 1)
- PGM1 (phosphoglucomutase 1)
- HLA-DRA (major histocompatibility complex, class II, DR alpha)
- HSPH1 (heat shock protein family H (Hsp110) member 1)
- LAMA3 (laminin subunit alpha 3)
- ARL4C (ARF like GTPase 4C)
- H2BC5 (H2B clustered histone 5)
- ALAS1 (5'-aminolevulinate synthase 1)
- PAGR1 (PAXIP1 associated glutamate rich protein 1)
- C1QB (complement C1q B chain)
- MAP3K4 (mitogen-activated protein kinase kinase kinase 4)
- ARID1A (AT-rich interaction domain 1A)
- DMTN (dematin actin binding protein)
- CD3E (CD3 epsilon subunit of T-cell receptor complex)
- NFIB (nuclear factor I B)
- LAP3 (leucine aminopeptidase 3)
- CD8B (CD8 subunit beta)
- BMAL1 (basic helix-loop-helix ARNT like 1)
- XK (X-linked Kx blood group antigen, Kell and VPS13A binding protein)
- CRISP1 (cysteine rich secretory protein 1)
- ALAD (aminolevulinate dehydratase)
- NPY (neuropeptide Y)
- CHCHD7 (coiled-coil-helix-coiled-coil-helix domain containing 7)
- NR0B2 (nuclear receptor subfamily 0 group B member 2)
- ZNF862 (zinc finger protein 862)
- CCDC59 (coiled-coil domain containing 59)
- POGLUT2 (protein O-glucosyltransferase 2)
- AHCYL2 (adenosylhomocysteinase like 2)
- CA14 (carbonic anhydrase 14)
- BCAT1 (branched chain amino acid transaminase 1)
- CEP72 (centrosomal protein 72)
- HS2ST1 (heparan sulfate 2-O-sulfotransferase 1)
- KIT (KIT proto-oncogene, receptor tyrosine kinase)
- LILRB3 (leukocyte immunoglobulin like receptor B3)
- GINS3 (GINS complex subunit 3)
- DDX52 (DExD-box helicase 52)
- DNASE1L3 (deoxyribonuclease 1L3)
- DCTD (dCMP deaminase)
- ANXA11 (annexin A11)
- AGL (amylo-alpha-1,6-glucosidase and 4-alpha-glucanotransferase)
- ATF5 (activating transcription factor 5)
- DCPS (decapping enzyme, scavenger)
- EPS8L1 (EPS8 signaling adaptor L1)
- GNAI3 (G protein subunit alpha i3)
- PRCP (prolylcarboxypeptidase)
- DKFZP434A062 (uncharacterized LOC26102)
- CDV3 (CDV3 homolog)
- ITIH3 (inter-alpha-trypsin inhibitor heavy chain 3)
- GOLGB1 (golgin B1)
- DYNLL1 (dynein light chain LC8-type 1)
- ANP32A (acidic nuclear phosphoprotein 32 family member A)
- DDX19A (DEAD-box helicase 19A)
- COPS7B (COP9 signalosome subunit 7B)
- COL18A1 (collagen type XVIII alpha 1 chain)
- ANKRA2 (ankyrin repeat family A member 2)
- PLS1 (plastin 1)
- RAB27A (RAB27A, member RAS oncogene family)
- NOTCH1 (notch receptor 1)
- CCNA1 (cyclin A1)
- PCK2 (phosphoenolpyruvate carboxykinase 2, mitochondrial)
- TAF9B (TATA-box binding protein associated factor 9b)
- AOX1 (aldehyde oxidase 1)
- GTF2H3 (general transcription factor IIH subunit 3)
- CAPN10 (calpain 10)
- ACADL (acyl-CoA dehydrogenase long chain)
- GNAQ (G protein subunit alpha q)
- RIPOR1 (RHO family interacting cell polarization regulator 1)
- PROM1 (prominin 1)
- DKC1 (dyskerin pseudouridine synthase 1)
- C11orf71 (chromosome 11 open reading frame 71)
- C1QA (complement C1q A chain)
- NR0B1 (nuclear receptor subfamily 0 group B member 1)
- BECN1 (beclin 1)
- AKAP10 (A-kinase anchoring protein 10)
- PATJ (PATJ crumbs cell polarity complex component)
- ALDH7A1 (aldehyde dehydrogenase 7 family member A1)
- CA12 (carbonic anhydrase 12)
- GADD45A (growth arrest and DNA damage inducible alpha)
- ABR (ABR activator of RhoGEF and GTPase)
- TMEM230 (transmembrane protein 230)
- CAPN9 (calpain 9)
- CDC14B (cell division cycle 14B)
- BIRC2 (baculoviral IAP repeat containing 2)
- ERBB3 (erb-b2 receptor tyrosine kinase 3)
- ARHGAP28 (Rho GTPase activating protein 28)
- DHRS12 (dehydrogenase/reductase 12)
- EPHA3 (EPH receptor A3)
- SLC35F6 (solute carrier family 35 member F6)
- CCDC144A (coiled-coil domain containing 144A)
- CCKBR (cholecystokinin B receptor)
- HESX1 (HESX homeobox 1)
- AAK1 (AP2 associated kinase 1)
- STX1A (syntaxin 1A)
- CLOCK (clock circadian regulator)
- HNF4A (hepatocyte nuclear factor 4 alpha)
- AURKA (aurora kinase A)
- GHR (growth hormone receptor)
- FBXO24 (F-box protein 24)
- CLU (clusterin)
- ALOX15B (arachidonate 15-lipoxygenase type B)
- CELSR3 (cadherin EGF LAG seven-pass G-type receptor 3)
- ENSA (endosulfine alpha)
- ZNF821 (zinc finger protein 821)
- ACKR4 (atypical chemokine receptor 4)
- BICC1 (BicC family RNA binding protein 1)
- APMAP (adipocyte plasma membrane associated protein)
- ISOC1 (isochorismatase domain containing 1)
- APBB2 (amyloid beta precursor protein binding family B member 2)
- OPCML (opioid binding protein/cell adhesion molecule like)
- CMA1 (chymase 1)
- COPZ2 (coat protein complex I subunit zeta 2)
- IL22RA1 (interleukin 22 receptor subunit alpha 1)
- TJP1 (tight junction protein 1)

Down-regulated or lower (66):
MYO1F, AGK, TUBB6, DSP, ZBTB35, DAXX, GDI2, LPGAT1, GGCX, GPHN, ATP2A3, SPTAN1, L1CAM, RFX5, RECK, ATRX, ASMT, LINC01565, AGER, MVB12B, CDHR1, PUM2, MMP1, CTRB2, CASP3,
HUS1, PCM1, MPP3, CHD3, ERAP2, ATXN7L1, HFE, CEP57, TBC1D31, ERLIN1, ARAP2, ADRB3, TMCO1, FAIM, SMNDC1, DPF2, FAM149B1, DPP6, ASGR1, HUNK, ARID4B, DPH5, ELK4, HADHA, RUVBL1,
CSPG5, BBS4, JMJD6, OR2W1, CLIC4, BEX4, FGA, DMAC2L, GNL3L, VAV3, NUDT21, CROCC, ALX3, HTR3A, L1TD1, HLA-DMA
